K562 RALTITREXED 10NM 24H
Homo sapiens, Enrichr library Sciplex Drug Perturbation Signatures 2025

Set type: genes differentially expressed after treatment with a drug or compound
Resource: https://jaspar.elixir.no/

Up-regulated or higher (500):
VPS13C, SOAT1, KIF1B, ADAMTS14, FANCI, LEPROT, ARID4B, OSBP, FNBP1, UBR1, LASP1, UBE2J2, RAPGEF2, TEAD1, ZNF24, MBNL2, MON2, ZEB2, PIK3CB, P4HA1, MAP2K1, FLNB, CAPN7, TMEM245, POLE,
GDA, EIF2AK3, FOXP1, UBR3, CLINT1, LETMD1, KLHL23, CR1L, CDKAL1, GNPDA1, PIKFYVE, RHD, YLPM1, LONP2, CHTF8, SGMS1, PARD3B, BRINP3, TRIM38, WAC, OTUD7B, SLC39A11, TBC1D5, DENND4A, TRIM56,
ELP4, DNAJC1, GDF15, SCAND3, SPIRE1, GTF2IRD1, H4C8, NDUFA1, CTSB, CREB1, TNRC6B, OSBPL8, DSCAM, NUDCD3, HERC2, POLK, FOXO3, MICU1, MRTFA, KEL, PHYKPL, ZNF451, ANO6, STAG2, DAPK1,
SACK1A, PHIP, KIAA0232, SNX29, RTN4, DST, PLD3, DHRS3, DENND5A, TRA2A, DNA2, TCEA1, ATRX, PEAK1, COPB1, EXOC3L2, SLC22A23, CMC4, RAPGEF1, NCAPG2, GDI2, WASL, IQGAP1, CYBRD1, FBXO42,
PCDHB16, MGAT5, UBE2H, GNAS, CYRIB, MELK, RAB31, NLRP1, FXYD5, MPHOSPH9, BMPR2, PCSK6, XPO5, FLVCR1, JMJD1C, EIF4G3, COPA, ITGA5, MRE11, ACTR3C, SAFB2, SNAP29, SLC25A37, KYAT1, HS2ST1,
HBG2, AFF1, ZSWIM6, RAD54L, FOXN2, RABGAP1L, CATSPERB, TPM4, SDHB, WDR76, POLA2, AKAP9, FANCA, POM121C, NPLOC4, ATP11C, ABL1, ERO1B, EPB41, SCCPDH, RAB6A, GFOD1, ARHGAP42, MBTD1, RNF121,
PDIA6, SRPK2, DNAJC6, TAF15, CLASP2, ZFAND3, RHEB, ACSM3, USP20, ACAP2, DIP2A, RFX2, OGDH, ACVR1, GALNT10, ARID3A, SQSTM1, DNASE1, AVL9, RUNX1, PPP1R16B, ENOSF1, MFGE8, RAP1B, TANC2,
UBE2D2, RNASE3, RPS17, MKLN1, DDB2, HMGCS1, NCOA7, XRN1, RRM1, LRRC28, CTDSPL, PPP1R8, ACSS2, CCS, ST8SIA6, HECTD4, SOAT2, SELENOI, CARD11, SECISBP2L, ADAMTS3, PDS5A, MYO18B, COG5, NFATC2IP,
TMEM41B, SUCO, KDM6A, NFAT5, GLB1, NUP160, ABHD3, ACER3, EXOC1, MYBL2, TUT4, ASXL2, EDARADD, NIPBL, NSMCE2, SAMSN1, NME7, SEPTIN6, GOLGA2, RAB27B, OSBPL9, MAPK1, RBBP8, ATP2A3, IWS1,
VPS13B, VMP1, CCDC82, VPS54, CCSER2, SEC24D, SMC5, AHCYL1, PPP1R12B, NIBAN1, SPAG9, FBXL20, UBE2B, BRIP1, RNF138, YEATS2, SMAD3, MARK3, CD58, LRP5, ACYP2, TAOK3, FBXL2, RERE, NCALD,
TRIM24, MOB1B, FDPS, BRCA1, PRKCB, ANKIB1, NHSL3, ECE1, PIP5K1B, COP1, RRM2, PIK3C2A, LTBP4, SMCHD1, FAM222B, CAPN2, SSR1, STK40, PNPLA8, SSBP3, MACF1, DNPEP, MACROD1, ATF7IP2, TMEM164,
DDX46, SERPINB9, PCDH9, KCTD7, DMD, DEK, ROCK1, WWC2, GBE1, RALA, TUSC3, CHCHD3, SETX, UBE4B, IGF2BP3, ANKRD28, TOP6BL, FLOT2, PHTF1, ZMYM4, PRDX5, MAGI3, ZC3HAV1, DOCK8, WDR59,
CEP152, ST6GAL1, RBBP5, CARHSP1, DLGAP4, ATM, GPC5, RIPOR3, CENPP, ZMYM2, RIOK3, RESF1, TOX4, ABHD18, KMT2E, TGFB1, XRCC2, NEBL, PPP1CA, TANGO2, NEK7, FBXL13, CLCN3, SPTAN1, PLAGL1,
AKAP12, OXSR1, SORBS1, PSEN1, SYCP2, FGD6, PTK2, SAMD8, ORC3, RAB5A, FRYL, FNIP2, EMSY, MTMR3, PTH2R, DHCR24, HLA-E, PTPN4, ITFG1, CLIP1, UNK, TTC28, ANKRD17, GTF2A1, DNAJC9,
CLEC16A, TNFRSF10B, SNX6, CLSPN, AFDN, IP6K1, PIAS2, PDPK1, ETFA, WNK1, TSC1, NUP62, DMTF1, RSRP1, PPP1R12C, SLC12A6, WDSUB1, TNFAIP8, PRKRIP1, PIK3CA, DIAPH1, ZNF367, ZCCHC17, ZNF789, TTF2,
SLC7A11, MED15, ACTN1, SEC31A, RTN3, MYO1F, INTS6, SLC25A15, AIG1, LRP10, DMGDH, AHI1, CERS6, ITGAV, ROCK2, RSRC2, ST3GAL3, MTOR, IDH2, ZNF638, N4BP2L2, ASAP1, PRKCA, SUPT20H, MBD5,
HIP1, KIAA0319L, CLTCL1, PACSIN2, PLCL1, FAF1, CRTC1, SEL1L3, ZNF83, PRIM2, WDR26, UNC5B, TTC33, DCAF6, MARCHF3, PI4KA, SPC25, GABRG3, FCHSD2, HERC4, RHCE, TMEM165, COMT, TMEM135, GLO1,
AP3B1, CENPC, SLC5A3, PTPRB, TTC3, SSH2, GOLGA4, TNRC18, SLC25A16, LMBRD1, CFH, PARD3, LMBR1, CALU, TBC1D15, SEC24B, DNAH14, ENSA, CALN1, BCAP29, DIP2B, ITGB3BP, ANXA11, GNA12, MBOAT2,
EPB41L2, KIF13B, GPR107, CLIC4, WSB1, RNF24, TRPC4AP, HIPK2, IARS1, DIAPH3, HEXB, TMEM260, MYO1D, NEDD4L, MTREX, SRSF4, NF1, ELAPOR2, E2F3, BTBD7, SLC30A5, CSPP1, ATAD5, BCL2L1, KLHL22,
RELN, STIL, RPS3, ASAP2, TMOD1, TBC1D22B, RAB1A, LTBP1, SDCCAG8, NCOA1, NUP107, GLG1, SUPT6H, ATAD2, ZYG11B, RPRD1A, NBEAL1, CTNNAL1, RAD51C, CLIP2, PDE7A, VCL, KMT2C, SIMC1, MTHFR

Down-regulated or lower (499):
VAPA, IPO7, HNRNPA3, RBM15, CDK6, CIZ1, KDM5A, WWOX, MCPH1, WRN, VARS1, IMMP2L, MTX2, RABGAP1, RNF216, SRMS, TMBIM6, LBR, GAPDH, LPCAT3, ASPM, MAML3, GATAD2A, HBE1, H1-10,
TBC1D31, VWA8, RPL27, MDN1, PDE4D, KPNB1, DCHS2, PDE4DIP, HDAC8, CPED1, GALNT5, HSP90B1, NDUFAF2, GPR137, ANK1, NMU, HPRT1, SLC35F2, TNPO3, BLTP2, TIAM2, RPLP1, TPST2, PRRC2B, EIF3I,
MTF2, AP1B1, MUSK, PPP1R10, SLC25A17, TPI1, LARP1, USP15, PSMD1, TFCP2, RO60, FAM168B, ACACA, TYW1, PPP2R2A, STXBP5, MAN1A1, ENO1, ZNF609, UNC45A, RPL15, MAP4K3, MAD1L1, EEF2, PPP6C,
BAZ2B, TSEN2, PRPF40A, KAZN, DNAJC10, ASCC1, ZNF804A, KLF6, SEPTIN9, HMMR, ACO1, USP7, CRKL, HNRNPUL1, RPL7L1, MRPL13, MZT2B, EIF3B, FBXO28, KHSRP, PDSS2, DBF4B, CMTM4, TUBA1B, RPS5,
ANAPC10, SRPK1, EHBP1, RAD9A, NCOA3, TRAP1, SLC6A6, PSPC1, TRAPPC9, WDR44, SLC38A1, HMBOX1, ZNF804B, PTCD3, TANGO6, CTSC, SCAF8, KMT5B, HELB, MLXIP, PPIB, SMG6, TNPO2, KRT8, FNBP4,
ANTXR2, RAB10, HSP90AA1, UBE2E1, BCAT1, PROC, PRELID2, PUM3, GULP1, MAP3K5, FGF13, AKR1B10, ATF7IP, CSDE1, PPP2R5E, SPG11, USP34, PTPRC, CSE1L, NR3C1, SLC25A2, MTCL2, ZNF621, HNRNPA2B1, FOXK1,
MTDH, PRRC2C, EML4, CHORDC1, ANKRD11, WDR48, TTC21B, LAPTM4B, SMARCA5, EVL, UBR5, ZMYND8, IGF2BP1, UBR4, ATP5F1D, RPL37A, PRKDC, MAML2, EIF2S1, HBA1, NPM1, CANX, PLEKHA5, ADGRE5, GABRE,
NLK, AFG2A, CCM2, PAIP2, FXN, MAPKAP1, KIF14, RSL1D1, SRSF10, FYCO1, PTP4A2, R3HDM1, NLN, RPL28, ZNF207, TENT4B, ZC3H3, H3-3B, ARIH2, CENPF, EGLN3, TCP1, KDM4B, FOXK2, UBA2,
YARS1, RSBN1L, PAICS, MRPS18B, TMEM131, TAMM41, GIT2, DFFA, PABPC1, TOMM40, SUPT3H, UBE3D, TUBA1C, MED13L, SET, RPS19, XPO1, DENND1A, SLC25A25, TFRC, GPHRA, TTC7B, DLG5, UBC, EPS15,
KLHDC10, LDLR, UBE2L3, DNAJC11, QKI, RANBP10, MTFR1, TRIM37, PKN2, ZDHHC14, UBL4A, HADHA, DDX56, PPP2R5A, GSE1, ZNRF3, TPX2, SLC2A3, AAK1, RPS4X, GPHN, SON, AGPAT5, SLC1A5, RPTOR,
ATXN2, RPS20, CHD8, EZH2, RHOBTB3, GNAQ, CDCA2, CDK5RAP2, PHKB, LMNA, DAZAP1, OLA1, RPL27A, SBNO1, PPP1R9B, NUMB, KDM5B, TIMP1, CCT4, CNKSR3, RPL29, THADA, YES1, INTS4, SNRPD2,
ELOVL6, FARS2, HDGF, SND1, DCAF10, CEBPZ, CMSS1, GALK2, H3C4, SOS1, RPS8, RPL23A, DESI2, SEPTIN11, FBXW7, SCFD2, PPA2, NUCKS1, RBMX, MSI2, RBM14-RBM4, HNRNPF, RAI1, LAMP2, KDM2A,
ADGRV1, SETD2, CD2AP, SLC2A13, DCTN4, LRRFIP1, PPP4R3B, HSP90AB1, RSRC1, ACTN4, KMT2A, ANXA1, NUDT3, CHD7, MBTPS1, MPHOSPH6, TOP2A, RSL24D1, PAPOLA, CENPE, CRK, ERBIN, RPS15, RCC1L, EIF2B3,
BUB1, CALR, PIEZO1, USP37, SLC35D4, YWHAZ, SF3B1, ZNF706, FBXO17, UBE2Q2, SSBP2, MRPS27, EWSR1, RPL14, RBM39, EP300, EYA3, FAM120A, EIF5B, PHACTR4, PCNX4, HSF1, HNRNPD, RPLP2, TUFM,
ZFPM2, LIN28B, RACK1, DNAJC8, NUDC, TMCC1, ORC4, VKORC1L1, SMARCC1, BZW2, VASP, CKAP5, PAXBP1, COA1, FTO, CCDC91, PPIL2, GMDS, NAP1L1, CHD1, STK17B, ASH1L, NOP58, LCLAT1, RPL38,
MTR, RBM6, AGFG1, ARL15, PUS7, LYRM4, SOX5, NOC2L, MZT2A, LRPPRC, PRR16, GAB2, CEP170, PICALM, UBQLN1, XRCC5, EHMT1, SFTPA2, ADGRB3, SUSD1, RCC1, PIP4K2A, BST2, PUM1, SMYD3,
URB1, CHPT1, EIF4G1, SLC6A8, XRRA1, ERGIC1, TYW1B, FTL, PRR11, PTGES3, NR2F2, TCF12, HCFC1, CCDC18, MAN1A2, ACTR3, TMPO, H2AZ2, CUL3, CAMKMT, PRKX, WTAP, CDIN1, LARS1, SERBP1,
RPL5, DHX9, NOL10, MYB, MLLT10, NFYC, UQCRH, UTP20, KNL1, AGO1, RBBP6, RAD23B, CCT3, ACLY, ALKBH5, WAPL, PPIP5K2, NAA25, MBNL1, APRT, PPM1F, STAT5A, CRLF3, MPP2, SRP72,
RNASE1, BCOR, SCAMP3, ARHGAP11B, CHD4, RHOT1, LDAH, DCAF7, XPO6, TGOLN2, CELF1, DNAJB1, SLC25A1, GRSF1, SCD, SEH1L, YWHAE, EIF2A, ILRUN, KANSL1, FXR1, CDC14A, CEP85, FLNA, PLCD1,
DNAJC5, PDS5B, PMEPA1, KCNQ5, MKI67, UBE2G2, NR6A1, PEX14, INSIG1, ANKMY2, TASOR2, MECP2, COMMD10, CDC27, ALDH1A2, NCAPD2, SFPQ, TLN1, CNST, PIF1, PHF14, HEATR1, AGO3, STON2
